# CPC005 PC3 24H-ag 527-10.0

Organism: Homo sapiens
Source: Enrichr library LINCS L1000 Chem Pert
Set type: genes differentially expressed after treatment with a drug or compound
Resource: https://clue.io/

Up-regulated or higher (15):
ACVRL1 ADH5 BABAM2 C6orf62 CCR9 CLCN7 CNPY2 COPZ2 CORO1A CREBBP CYP2R1 DDX19A FAM149B1 PTK2B RETREG2

Down-regulated or lower (7):
AAK1 ATP2C1 DNTTIP2 EIF4B IL22RA1 NR2E3 PPP1CA
